RBM6
Homo sapiens, Harmonizome dataset LINCS L1000 CMAP CRISPR Knockout Consensus Signatures

RNA binding motif protein 6.  (NCBI Entrez Gene Database, 10180)

Link: https://ncbi.nlm.nih.gov/gene/10180
Set type: gene perturbation
Association: gene-gene associations by differential expression of gene A following perturbation of gene B
Measurement: gene expression by L1000 assay

Increased expression (249):
EIF1AY RPS4Y1 KDM5D CXCR4 XPO7 HTRA1 COG7 GAPDH TNC ARG1 AKR1B10 LIG1 ASPN HMGCS1 DDX3Y FABP7 CXCL12 E2F2 DHTKD1 USP9Y SALL1 SORD CXCL14 HMG20B KCNJ16
ALDOB SELL ENO2 ADAT1 BAX FIS1 TARBP1 NME4 COPS7A DNASE1L3 CYP4F3 ZNF512B SPRED2 NKG7 THBS2 CDH2 S100A12 ALDH4A1 ATP6V1D CXCL9 RUNX3 PKM UCHL1 NME1 ALDH3A1
IGFBP5 HAL CCL21 TYRP1 UPB1 PRPF4 NQO2 UBE2S COL18A1 GLOD4 GPNMB RGS5 NR0B1 PLG DPYS PNMA8A SHCBP1 VCAM1 BCL11B PCCB ZNF274 DSG1 ATP5F1D SLC2A4RG APOC2
ADGRE1 TNFAIP6 ALCAM ABCB1 LTBP2 TPM2 SNCA KPNA2 APOB PFN1 LAMP5 LSP1 TRIM28 PLIN3 VARS1 KRT1 ALDH8A1 FMO3 SERPINE2 GAS1 NDUFC1 BATF3 GSTA1 CCNB1 FGFR3
CYP4A11 ACTN4 SF3A2 COXFA4L2 TIMM22 UMOD FGFBP1 HOXC10 ARID1A APOC3 PRC1 MCM6 C1QBP BHMT PLS3 CYP4F2 CST7 CALML3 ELOVL2 UBB F12 FLT3 SHOX2 FDXR PFKL
ASCL1 PAH LMNB2 GLDC DEFA5 ATP6V1B2 SIRT3 OCRL TSLIG3A SQLE CSRP2 GALNT14 HNRNPUL1 RHOH DEFB4A NPHS2 SF3B3 TM7SF2 PRMT1 MMP9 EEF1A2 NOTCH3 ITIH2 G6PC1 PDLIM2
ENO1 RUVBL2 KCNA5 PRL PF4 GRWD1 DIPK1A GSTP1 APOM TRIP6 PTOV1 SRM LORICRIN BCLAF1 CRELD2 NTS PI3 SEC61G KMO CCT6A BBOX1 CSGALNACT1 MAPT CRIP2 TBX2
RORA TUBB2A TYR ATP6V0E2 LRRC17 AIM2 THY1 MTA1 SLC25A1 ARHGAP17 MLF2 DPEP1 ANP32E PRR5 KRT10 MRM3 CLEC11A ZNF580 BTBD2 CD44 DMTN MYCN IL18RAP SORL1 BHMT2
CSTA RBM25 POLD2 MSMO1 ACIN1 SLC38A10 NBEAL2 SLC4A1 CDC45 GRINA TCTN1 RRM2 STAT3 THBD RHCG KRT14 NELL2 RAB11FIP3 BCAT2 SNRNP70 TMCC2 FLNA UBE2M NT5DC2 HSPA2
MEN1 NPY1R NELFCD GSTA4 DCAF6 ISOC2 TGM1 NUDT1 RRS1 TNKS2 KLK12 ABCB6 POMC CDC42BPB GUCY1A1 SUMO3 KRT6B XCL1 EXT1 TRIM16 R3HDM4 YLPM1 BCHE LY6D

Decreased expression (249):
XIC, SSBP2, KRT19, CD52, S100P, TCIM, ATF3, SCGB2A1, LCP1, ASS1, PPARG, CXCL2, RHOBTB3, G0S2, MECOM, FKBP1B, LTF, KRT7, MMP7, PLAAT3, CLEC2B, TBX3, TSC22D1, ACSL5, ID3,
FABP4, ARHGAP29, H1-2, NUPR1, NR4A2, RARRES1, AKAP12, TMEM100, PUDP, SCG5, CD36, CFB, SMC1A, SNAI2, BEX4, C3orf52, CD163, MMP1, EFNA1, AZGP1, EPB41L4B, DLK1, NNMT, MT1M, PRDX2,
PLPP3, PDP1, UCP2, HBEGF, PLAT, FN1, ISG15, DOCK9, ID1, CXCL3, H2AC8, RGCC, MTF2, SLC26A2, ABCA8, BHLHE41, GPRC5A, H2BC5, CHAC1, ABCG1, TNFRSF21, ZNF423, SEMA3C, EHF, TMSB15A,
SIDT2, SCUBE2, PLBD1, H2BC9, PLIN2, WSB1, CPM, POSTN, YBX3, PPIC, RNASE1, CD55, PMAIP1, ENC1, SST, SLC38A1, TACSTD2, CPB1, OSR2, TXNIP, STS, CACNA2D2, PLA2G2A, PEG3, MYO5C,
ST6GALNAC2, TUFT1, SAT1, VLDLR, ALDH1A3, TCTA, TNFAIP2, FXYD3, TM4SF1, HNMT, HS2ST1, SCGB1D2, PITX3, CGRRF1, FOXO1, CLIC5, NCK1, H2BC12, H2AC6, ITPR3, KLF5, PDZD2, WT1, VAMP8, RBM6,
SPRY2, DCLK1, RCAN2, EMP1, SCARB2, HES1, PARP12, IFITM1, PRKACB, CHI3L1, TCEAL9, DHRS2, CRABP2, KCNK1, ARNT2, ADIPOQ, SCGB1A1, CXADR, HIGD1A, SPINK1, ADIRF, LARP6, COG2, SLC26A3, CCNA2,
IFI6, PTPRN2, ZFPM2, RCBTB2, AQP3, CFTR, LIMCH1, TNFAIP3, RTP4, GABRP, PRSS3, TRIB3, CDKN2C, BTBD3, TMEM260, DDIT3, GLIPR1, TMBIM1, ALOX5, FDX1, PLAAT4, TSPAN1, STX3, HIC2, ITGA6,
DIXDC1, GCH1, SPINT1, MFAP5, ERAP1, CNTN1, COQ8A, CFD, IFT57, EGR2, PDE4A, SERPING1, CYP4B1, SPIN1, PRSS23, MSLN, F13A1, CTSH, NT5E, SOCS2, COX7A1, RPS6KA2, SLC44A4, FAIM, GLRX,
PGC, RND3, MDK, SOX9, GMFG, BCAR3, MUC4, DUSP2, CMTM6, C1orf56, POLR1D, CXCL8, NID1, RIN2, FZD10, PER2, PTGS2, ABHD3, PBX3, SLC1A3, CCL2, ARHGEF40, MOB4, DAB2, IL1R1,
TEX10, EXPH5, PDZRN3, CD83, SLPI, WSB2, CCL20, SAMD9, DENND2D, LEF1, LRRC1, SLC2A10, TOB1, LAMB3, ERP44, GALNT12, PIP, FSTL1, CERT1, GULP1, NR1D2, SULT1C2, KRT23, PGBD5
